# Calcr KO mouse GSE60761 sample 2584

Organism: Mus musculus
Source: Enrichr library Gene Perturbations from GEO
Set type: genes differentially expressed after knockdown, knockout, mutation or overexpression of the named gene
Resource: http://www.ncbi.nlm.nih.gov/geo/

Up-regulated or higher (291):
Aif1, Ms4a6b, Rpl31-ps12, Gm5526, Ifit3, Ifi47, Rps3a1, Znfx1, Ccl12, H2-T22, Marco, Adgre1, Bcl2a1d, Cyp24a1, Fgl2, Gpr84, Stat1, Prdx5, Cd55, Cxcl16, Ifi27l2a, Hcls1, Fpr2, Col3a1, C1qc,
Col4a1, Rps16-ps2, Ifit2, Lyn, Ms4a7, Axl, Bst2, Gabarap, Lpcat2, Irgm1, Hgsnat, Trim30a, Plaat3, Dync1i2, Psmb8, Cxcl10, Fcgr4, Msr1, Erdr1x, LOC100044627, Ikbke, Erh, Txnip, Gapdh, Themis2,
Ctsh, Clec4e, Ccl8, Txn1, Sqstm1, Csf1r, Gpnmb, Timp1, Cept1, Ednrb, H2-T23, Slc15a3, Ctla2a, Mest, Limd2, Tlr2, Rnf149, C5ar1, Ccn2, Bud31, BC094435, Ifi202b, Hck, Col5a2, Pnp,
Coa5, Slc48a1, Sod2, Psmd8, Pla2g4a, Irf1, Ly6a, Cd52, Itgal, Nmi, Anxa4, Mgp, Ifi44, AW112010, Actb, Casp1, Ifit1, Glipr1, Pnp2, Vasp, H2-K1, H2ac25, Gnb1, B2m, Pdgfrb,
Ly6e, Atp5mk, Ptprc, Zfas1, Calhm6, Ccl5, Plek, Abcc1, Psme2, Irgm2, Rplp1, Dram1, Gm5643, Rtp4, Fpr1, Clec4a3, Lilrb4a, Adam17, Tpt1, Srgn, Clec4d, Ifih1, Gvin1, Crip1, Fth1,
Tmem176b, Rnf145, Pilra, Clec4a2, Igsf6, Vamp8, Sec61g, Psmb9, Hmox1, Serpina3g, Ehd1, Ubb-ps, Gbp2, Gsdmd, Ubc, Mapkapk2, Acta2, Gbp7, C4b, Hk3, Tapbp, Cd274, Ms4a6d, LOC630855, Cfp,
Serpinb9, Gm10335, Col4a2, Emcn, Rnf213, Tmem51, Adgre4, Rnaset2a, Atp5mj, Fyb1, Col1a1, Arhgdib, Gbp6, Rpl26, Lgals9, Pld4, Tnfaip2, Plbd1, Gm8225, Tfec, Lgals3bp, H2-Q7, Dpysl2, BC023105, H2-M3,
H2-Q6, H2-Eb1, Zbp1, Msn, Phf11d, Abracl, Rps14, Parp12, Gbp3, Dhrs1, Lyz2, Ctsc, H2-DMa, Nfkb1, Ifi35, Basp1, Apoe, Pea15a, Pilrb1, Cd9, Isg15, Psma2, Parp9, Ctsz, Col6a2,
Ncf4, Tmem123, LOC100048552, Tgm2, Psap, Ptpn6, Irf7, C2, Lst1, Lox, Slamf9, Sema4d, Sparc, Tspo, C1qa, Saa3, Cd74, Il2rg, Tspan3, Igtp, Col1a2, Ndufa3, Pla2g7, Laptm4a, Cmpk2,
App, Irf5, Lgals3, Icam1, Oas1a, Itgax, Cxcl9, Ninj1, Gpr65, Sirpa, Pira1, Pkm, Nampt, Npl, Wdr1, Cd14, Cd38, Psme1, D17H6S56E-5, Ccl6, Rsad2, Cybb, Tgtp1, Dtx3l, Rps2,
Gm4076, Acod1, C3, Myl6, Bax, Glrx, H2-Aa, Ifi209, Ifitm6, Iigp1, Oasl2, G6pdx, Cd72, Acp2, Rap1b, Eif4a1, Acsl1, Marcksl1, Serpinh1, Parp14, Fn1, Lyz1, Ncf1, Serpine1, Tagln,
Rac2, Il1rn, Pomp, Rapgef2, Gbp10, H2-Ab1, Tbxas1, Tmsb10, Lpl, Pttg1, Sdc3, Gm11847, Plac8, Psmb10, Gm16374, Clec4n

Down-regulated or lower (309):
Vat1 Fblim1 Cdh11 Igkv6-23 Slc25a4 Gpx3 Tpp1 Gm2710 Gm10268 Fcgr3 Ywhae Sat1 Ptgr1 F13a1 Mrc1 Gsta2 Wwp1 Gm19579 Oaz1 Gas2l3 Rbbp7 Gltp Plin3 Lamtor1 Nceh1
Oxct1 Sptssa Hacd4 Jund C1qbp LOC100503721 LOC100504949 Atp6v1g1 Cdkn2b Gpr137b-ps Atp6v0d2 Eno1 Cyc1 Akr1b8 Fabp5 Mt1 Arpc2 Gns Chil3 Pf4 Creg1 Slc4a2 Blvra Sfrp4 Larp4b
Ca2 Abraxas2 Crtap Tagln2 Hexb Antxr2 Adipoq Wdfy2 Jdp2 Slc9b2 Niban2 Akr1a1 Dstn Plod1 Emc3 Trem2 Dhx15 Tyrobp Hmga1b Hsd3b7 Acp5 Igkv8-30 Cbr2 Chchd10 Tpm4
Gclc Rpl34 S100a6 Ddx3x Slfn2 Gm13430 Anpep Cerk Tmem86a Dap Jchain H2bc13 Ndufb9 C1galt1 Gm13363 Calcr Pon2 Lamp1 Pdpn Neat1 Dazap2 Uqcrc2 Cxcl5 Csf2rb2 Gsta1
S100a9 Snx10 Ighg1 Pebp1 Atp1b3 Ctsk Plac9 Retnla Spp1 H1f2 Rpl17 Gm8615 Mfge8 Rnf128 Tkt Gyg1 Arf5 Prxl2b Uqcrfs1 Epas1 Actg1 Mdh2 Pld3 Rps11 Rgs10
Sh3bgrl Plin2 Psenen Mid1ip1 Atp6v1d Efemp1 Gstm1 Oscar Mndal Ndufb6 Pcolce Ndufb10 Rpsa Zfp991 Coxfa4 Cd68 Efhd2 Maf Itga6 Ighg2b Rpl38 Lgals1 Ndufs2 Erp29 Anxa1
Hp Tmem50a Vamp3 Rplp2 Mdfic Hnrnpk Ap3s1 Pmp22 Rps4x Rnase4 Rps10 Tmem256 Zc2hc1a GM3601 Akap12 Tmem165 Pygl Rilpl2 Mmp13 Pgrmc1 Cxcl12 Adss1 Mmp9 Cox5a Cnn2
Blnk Tomm20 Psmb7 Fos Ngp Paip2 Camp Park7 Ago2 Snx6 Vti1b Bex1 Ptma Pfn1 Eif4a2 Tomm6 Cebpa Eif3i Gpx1 Picalm Pltp Atp6v0e S100a4 Snx17 Morf4l1-ps1
Arg1 Atp6v1c1 Pgk1 Flvcr1 S100a8 Rpl22 Pstpip1 Ldhb Nars1 Aco2 Ogn Ltf Atp6v0b Ighm Slc37a2 Hadhb Tceal9 Mdh1 Adam8 Idh1 Mettl9 Atp5pb Fkbp9 Lgmn Atp6ap1
Atf3 Atp6ap2 Ckb Jtb Dcstamp Rpl7 Lrp12 Rpl10a GM19558 Ccl9 Npm1 Uqcrc1 Hexa Cox6b1 Rplp0 Atp6v0d1 Rab11a Iglc3 Ighg Aldh1a2 Rps27a Ostm1 Atp6v1a Atp5f1e H2ac23
Man1c1 Pdha1 H3f3b Snx2 Osbpl8 Rpl39-ps1 Cox7a2l Rragc Qdpr Cdk18 Aldh9a1 Ddx17 Dab2 Glul Fcrl2 Mfsd12 Uqcrh Degs1 Arsb Ell2 Ndufa1 Abhd12 Iglc2 Ifi211 Bnip3
Iscu Kctd12 2210419D22Rik Snx5 Hmgn2-ps1 Tcirg1 Tuba1a Fh1 Cd36 Gas6 Sdha Gnai2 LOC433053 Rps27rt Acadm Ivns1abp Dhrs3 Gpx4 Plekhf1 Emp1 Atp5f1d Lcn2 H2bc4 Atp6v1h Lasp1
Ankrd13a Mcfd2 Akirin1 Calm2 Hpcal1 Uqcrb Naa50 Hpgd Mrfap1

Study: GSE60761
